Organism: Homo sapiens
Source: Enrichr library LINCS L1000 Chem Pert
Set type: genes differentially expressed after treatment with a drug or compound
Resource: https://clue.io/

Up-regulated or higher (17):
ADH5, APOE, BATF, CA12, CCND1, CTSS, DICER1, DSG2, EP400, NAXD, NOLC1, NOTCH1, NR0B1, NR0B2, POLR2I, PTK2B, SMC1A

Down-regulated or lower (3):
DLGAP1, HHEX, IFNA2

Set: CPC009 PC3 6H-BRD-K94390040-10.0
